linc1391 experiment 93
Mus musculus, LncRNA2Target, expression changes after lncRNA knockdown or overexpression

Genes that go up (1430):
1600014C23Rik 1600020E01Rik 1700031C06Rik 1700052K11Rik 1700063H04Rik 1700088E04Rik 1700096K18Rik 1810010H24Rik 2210409E12Rik 2310043M15Rik 2310061I04Rik 2410137M14Rik 2510039O18Rik 3000002C10Rik 3110040N11Rik 4930579K19Rik A2m Aamdc Aar2 Aard Aatk Abat Abca2 Abcb1b Abcb4
Abcb8 Abcb9 Abcf3 Abhd1 Abhd12 Abhd17a Abhd3 Abhd6 Abi3 Ablim2 Abtb1 Abtb3 Acaa1a Acad11 Acad12 Acadsb Acadvl Aco1 Aco2 Acp6 Acsbg3 Acsf3 Acsl1 Acss2 Actn1
Actr3b Acy3 Adad2 Adamts9 Adap2 Adck1 Adck2 Adcy7 Adcy9 Adgrb1 Adgre5 Afg1l Afmid Agfg1 AI428898 AI464131 AI467606 Aifm2 Aig1 Aire Ak8 Akap5 Akap7 Akr7a5 Alas1
Aldh16a1 Aldh1l1 Aldh3b1 Aldh3b2 Aldh5a1 Alg1 Alg12 Alpk3 Alyreffm10 Amdhd2 Amhr2 Amigo1 Anapc7 Ankrd13d Ankrd35 Ankrd42 Ankrd46 Anks1 Ankzf1 Antkmt Ap1g1 Ap1m1 Ap2s1 Ap3m2 Ap3s2
Ap4b1 Ap5z1 Apc2 Apeh Apip Aplp2 Apmap Apobec3 Apobr Arb2a Arhgap1 Arhgap44 Arhgef11 Arid5a Armc8 Armc9 Armh3 Arpin Arsg Arv1 As3mt Ascc1 Asf1b Ash2l Asic2
Aspscr1 Ass1 Atg101 Atg16l1 Atg4b Atl1 Atp13a2 Atp2c2 Atp5mj Atp6v0b Atp6v0c Atp6v0d1 Atp6v0e2 Atp7a Atp9a Atp9b Atrip AU040320 Aup1 Avpi1 B4galnt4 B4galt6 B630019K06Rik Babam1 Babam2
Barx1 Bbs2 BC005624 BC055324 BC061212 Bckdha Bckdhb Best1 Bex3 Bicral Bin3 Bloc1s4 Bmal1 Bod1 Bola3 Borcs6 Borcs7 Bphl Brd8 Brf2 Brme1 Btbd2 Btd Btrc Bub1b
Bub3 C1qtnf4 C1qtnf6 C1rl C2cd4b C9orf72 Ca6 Cab39l Cacna1s Cadm1 Calcoco1 Caly Camk1 Camk2n1 Capn2 Capn5 Capns1 Casz1 Catsper2 Cbfa2t2 Cbr4 Cbs Cbx4 Cbx5 Ccdc181
Ccdc28a Ccdc89 Ccm2 Ccnd3 Ccndbp1 Ccpg1 Ccsap Cct4 Cd320 Cd6 Cd74 Cdc25c Cdca4 Cdh15 Cdhr4 Cdk1 Cdk16 Cdk5 Cdk5rap1 Cdyl2 Ceacam1 Ceacam2 Cela1 Cenpn Cep41
Cep72 Cep85 Cept1 Cerk Cetn4 Cfap119 Cfap126 Cfap263 Cfap410 Cfap45 Cfap52 Cfap97 Chct1 Chid1 Chmp7 Chn2 Chpt1 Chst5 Churc1 Ciao1 Ciao2a Ciao3 Cib1 Cibar1 Cilp2
Cisd3 Clcnkb Cldn18 Clec11a Clip4 Cln6 Clpb Clptm1 Clstn3 Clybl Cmc1 Cmip Cmtr1 Cnnm2 Cnp Coa8 Cobl Cog2 Cog4 Cog6 Cog8 Coil Col11a2 Col13a1 Col22a1
Col26a1 Col9a2 Commd1 Commd4 Commd5 Cops7a Cops8 Copz1 Coq2 Coq5 Coq6 Coq8a Coq9 Cox6b2 Cox7a1 Cpn1 Cpsf1 Cpsf4l Cpt1a Cracdl Creb3l3 Crebl2 Cripto Crispld2 Crtac1
Crybb3 Cryl1 Cryzl2 Csad Csgalnact2 Csnk2a2 Cspg5 Csrnp2 Csrp2 Cstpp1 Ctdspl Ctsh Ctso Cyb561a3 Cyb561d2 Cyb5rl Cyc1 Cyct Cyp2s1 Cyp4f13 Cyp4f16 D030056L22Rik D2hgdh D630039A03Rik Dad1
Dalrd3 Dazl Dbil5 Dcaf15 Dcbld1 Dclre1a Dcp1b Ddb2 Ddc Ddost Ddrgk1 Ddt Ddx28 Ddx4 Decr2 Dennd1a Dennd2c Dennd4b Derl1 Dgat1 Dhh Dhrs13 Dhrs7 Dhx32 Diablo
Dip2a Dipk1a Dis3l2 Dmac2 Dmap1 Dmc1 Dmrt1 Dmrt3 Dmrtc2 Dmtn Dmwd Dnaaf19 Dnaaf4 Dnah2 Dnaja4 Dnajc12 Dnajc14 Dnajc19 Dnajc30 Dnajc4 Dnal1 Dnm2 Dnttip1 Doc2g Dock6
Dok4 Dolk Dolpp1 Dpf2 Dph1 Dpp4 Dppa2 Drc1 Dstyk Dtx2 Dus2 Dym Dync2i2 Dzip3 E130202H07Rik E2f1 E2f2 Eaf2 Ears2 Ebpl Ech1 Echdc3 Eci2 Edc3 Edem2
Eefsec Eeig1 Efhc1 Efhd1 Efnb3 Eftud2 Egln1 Ehhadh Eif1ad7 Eif2b2 Elmo2 Elmod3 Elp2 Emc7 Emid1 Emx1 Enkd1 Enpp4 Enpp5 Epb41l4a Epb41l5 Ephb2 Eps8l2 Eras Erlin1
Ero1b Ess2 Esyt3 Etfrf1 Evi5l Exoc3l4 Exoc4 Ext1 Ext2 Ezh1 F2 F2r Fadd Fahd2a Fam114a2 Fam120b Fam178b Fam229b Fam234b Fam78a Fancc Fars2 Fbrsl1 Fbxl15 Fbxo10
Fbxo15 Fbxo25 Fbxo31 Fbxo36 Fbxo7 Fcgbp Fcho1 Fcsk Fes Fhl4 Fibp Ficd Fig4 Fkbp1b Fkrp Fn3k Fnbp1 Fndc3b Folr1 Folr2 Fras1 Frat1 Fut7 Fxyd4 Fzd5
G6pc3 Gale Galm Galnt11 Galnt6 Ganab Garre1 Gata3 Gcdh Gde1 Gdf3 Gemin7 Ggt7 Ghdc Gins2 Gins3 Gipc1 Gja4 Gjb4 Glb1 Glb1l2 Gle1 Glg1 Glmp Gltpd2
Gm128 Gm1943 Gm4013 Gm5617 Gm7104 Gm8579 Gmeb2 Gmppa Gmpr Gna14 Gng13 Gnpda1 Gpa33 Gpat2 Gpat3 Gpd1 Gpn2 Gpr107 Gpr180 Gprc5a Gpx1 Gpx4 Grtp1 Gspt2 Gstm4
Gsto2 Gstt3 Gstz1 Gtf2a1l Gtf2b Gtf2h4 Gtf2ird2 Gtf3c5 Gtpbp8 Gtsf1 Guca1a Gucd1 Gulo H2-Ab1 H2-DMa H2-DMb1 H2ac18 H2ax H6pd Hacl2 Hadh Hadha Hal Haspin Hbegf
Hcfc1r1 Hdac11 Hdac6 Hddc3 Heatr5b Hebp1 Hemk1 Hemk2 Hgs Hhex Hibadh Hid1 Hif1an Higd2a Hint2 Hk1 Hkdc1 Hmbs Hmces Hmgcl Hmx1 Hoxa1 Hoxb6 Hpcal1 Hps1
Hps6 Hs1bp3 Hs3st3b1 Hsbp1 Hscb Hsd17b8 Hsd3b7 Htatip2 Hyi Idh2 Idh3b Idh3g Idua Ifitm2 Ift140 Ift172 Ift22 Ift38 Ift46 Ift70b Ift88 Iftap Igfals Igfbp6 Igsf21
Igsf23 Iho1 Il11ra1 Il17rc Il4i1 Impdh2 Inca1 Ing4 Inhca Insig2 Ints11 Ints12 Ints14 Ints4 Irak3 Irf8 Isoc2a Isoc2b Ist1 Itga5 Itga6 Itk Itpka Ivd Jagn1
Jak1 Jak3 Jam2 Jdp2 Jmjd7 Kank3 Katnb1 Kctd5 Kdm2b Kdm4b Keap1 Kif13b Kif2c Kif3b Kif4 Kifbp Kifc3 Kifc5b Klc4 Klf3 Klf5 Klhdc8b Klhdc9 Klhl20 Kpna2
Kptn Krt20 Krt28 Kyat1 Kyat3 Lamc1 Lamp1 Lancl1 Lat Lbx2 Lcmt1 Lcmt2 Ldhd Ldlrap1 Lemd1 Leng1 Lgals4 Lgals6 Lhx2 Lifr Lin52 Llgl1 Lmbr1l Lmntd2 Lncenc1
Lonp1 Lonp2 Lpcat3 Lrba Lrrc47 Lrrc51 Lrrc75a Lrriq4 Lss Ly6g6d Ly75 Lyl1 Lypd3 Lyplal1 Lzts3 M1ap Mab21l4 Macroh2a1 Mad2l1bp Maea Mael Mageb4 Maip1 Mall Man1b1
Man1c1 Manba Manbal Mansc1 Map1lc3b Map2k3 Map2k5 Map2k6 Map3k11 Map3k3 Map3k4 Map7d2 Mapkapk5 Mapkbp1 Mapre3 Mapt Marc2 Marchf2 Mars2 Mast3 Matk Mavs Mblac2 Mboat7 Mbtps1
Mcat Mccc2 Mcrip1 Mcrip2 Mdfi Mdh1b Meak7 Med16 Med27 Med6 Megf6 Mei1 Meiob Meltf Metap1d Metrn Mettl15 Mettl22 Mettl8 Mfsd11 Micos10 Mief2 Mier2 Miga2 Mims2
Mindy3 Miox Mipep Miso1 Mknk1 Mkrn1 Mlycd Mmab Mmp11 Mmp9 Mms19 Mob2 Mok Mon1a Morn1 Morn2 Morn5 Mov10 Mpc1 Mpc2 Mprip Mpv17 Mpv17l2 Mras Mrnip
Mrpl14 Mrpl2 Mrpl27 Mrpl48 Mrpl54 Mrps10 Mrps18a Mrps24 Mrps26 Mrps30 Mrps7 Msantd5f1 Msln Mslnl Mst1 Mtbp Mtch1 Mtif3 Mtln Mtmr12 Mtnap1 Mtus2 Mul1 Mxd1 Mycbpap
Myg1 Myh4 Myo7a Mzf1 Naa38 Nadk Nagk Naglu Nags Napsa Naxe Nbas Ncaph Nckap1l Nckipsd Ndrg4 Ndufa10 Ndufa12 Ndufa2 Ndufa3 Ndufa6 Ndufaf1 Ndufb11b Ndufb3 Ndufb4
Ndufc2 Ndufs7 Ndufv1 Necab3 Necap2 Nedd4l Neil1 Nek5 Nek6 Nek9 Neurl1a Nfkbie Nfx1 Nicn1 Nim1k Nipal3 Nit1 Nkiras2 Nkx2-5 Nlrx1 Nme7 Nmi Noct Nos1 Nos3
Notch4 Notum Noxo1 Npcd Npepl1 Nphp1 Nphp4 Nphs1 Npl Nppb Nprl2 Nr1h3 Nrn1l Nrp2 Nsmce1 Nudt13 Nudt14 Nudt16 Nudt16l1 Nudt17 Nudt22 Nudt4 Nudt8 Numb Nup188
Nup62cl Nupr2 Nxn Nxnl2 Oas1c Oas1e Oasl1 Oaz2 Odad3 Ogfod2 Olig2 Ooep Opa3 Oplah Orai1 Orc3 Ormdl1 Osbpl10 Oscp1 P4htm Pabir1 Padi6 Paqr6 Pard6a Parp2
Pars2 Parvb Pbx4 Pcbd1 Pcca Pcgf5 Pcx Pdcd2l Pde9a Pdk1 Pdxdc1 Pef1 Pemt Pepf Pex10 Pex11b Pex16 Pex7 Pfkfb1 Pgam2 Pgap3 Pgpep1 Pgpep1l Phf7 Phka2
Phtf1 Pias1 Pias3 Pias4 Pierce2 Pigl Pign Pigq Pigs Pigu Pigx Pih1d1 Pik3c3 Pik3cb Pip4p1 Pitpnc1 Piwil2 Pkn1 Pkn3 Pla2g15 Pla2g2c Pla2g7 Platr26 Plbd2 Plcd3
Pld3 Plekhb1 Plekhb2 Plekhf1 Plekhg4 Plin5 Plod1 Plpp6 Plpp7 Pls1 Plscr1 Plxdc1 Pml Pmp22 Pmpcb Poglut1 Pold4 Poldip2 Poldip3 Polg Poll Polr1h Polr2e Polr3c Polr3gl
Pomgnt1 Pomk Pomt1 Porcn Ppcs Ppia Ppip5k1 Ppm1j Ppm1m Ppox Ppp1r13b Ppp1r9a Praf2 Pramel39-ps Prdm2 Prim1 Prkcd Prkch Prmt7 Prmt8 Prmt9 Prr13 Prss16 Psenen Pskh1
Psmb7 Psmd2 Psmd4 Psmf1 Pstpip1 Ptgds Ptpru Pxmp4 Pxn Pxylp1 Qars1 Qprt Rab24 Rab26 Rab3d Rab3gap1 Rab3ip Rab6b Rack1 Rad9b Rae1 Ranbp17 Ranbp9 Rapgefl1 Raph1
Rasa4 Rasgrp4 Rbbp5 Rbks Rbmxl2 Rcan1 Rcc1l Rdh5 Recql5 Reep1 Reg2 Rexo1 Rhbdd1 Rhbdd2 Rhobtb2 Rhot1 Rhox13 Rilpl2 Ring1 Rmdn1 Rmdn3 Rmnd5b Rmrp Rnf121 Rnf123
Rnf126 Rnf157 Rnf166 Rnf181 Rnf19b Rnf2 Rnf208 Rnf220 Rnf34 Rnf40 Rogdi Ropn1l Rpap1 Rpap2 Rpl13 Rpl31 Rpp30 Rps10 Rps25 Rpusd1 Rpusd3 Rsph3a Rtl6 Rundc1 Rwdd2a
Rwdd2b Rybp Samd1 Sar1b Saraf Sars2 Sat2 Sbf1 Scamp2 Scarb1 Sccpdh Scrn3 Sdcbp2 Sdhc Sdr39u1 Sdr42e1 Sec14l1 Sec14l2 Sec61a2 Sel1l Selenbp1 Selenbp2 Selplg Sema4f Sema5b
Senp3 Sergef Serhl Serp2 Serpini1 Sesn1 Setmar Sf3b5 Sfi1 Sgf29 Sgsm3 Shd Shisa7 Shmt2 Shpk Shtn1 Sigirr Sil1 Skap1 Skap2 Slc11a1 Slc12a7 Slc13a4 Slc25a20 Slc25a25
Slc25a29 Slc25a3 Slc27a4 Slc29a4 Slc2a5 Slc2a6 Slc2a8 Slc35a1 Slc38a7 Slc39a11 Slc39a3 Slc39a9 Slc43a3 Slc44a1 Slc44a4 Slc52a3 Slc66a2 Slc7a4 Slc9a1 Smagp Smap2 Smc1b Smim1 Smim12 Smim20
Smim8 Smpd1 Smpdl3a Smug1 Smyd4 Snora3 Snora69 Snrnp25 Snta1 Snx18 Sohlh2 Sox8 Spa17 Spata7 Spats1 Specc1l Spg21 Spg7 Spic Spint1 Srp68 Srr Ssh2 Ssu72 St3gal3
St6galnac3 St8sia5 Stac2 Stag3 Stam2 Stard5 Stard7 Stau1 Stim1 Stimate Stk36 Ston2 Stra8 Stradb Stx17 Stx18 Stx8 Sult5a1 Sult6b1 Supt3 Susd2 Suv39h1 Syce1 Syngr1 Syngr4
Tab2 Tapt1 Tars2 Tars3 Tbc1d1 Tbc1d13 Tbc1d20 Tbc1d22a Tbc1d22b Tbc1d7 Tbc1d9b Tbcd Tbx3 Tbx6 Tbxa2r Tcea2 Tcp11 Tcstv1a Tcstv2c Tctn1 Tctn3 Tdrp Tecpr1 Tef Tekt2
Ten1 Tepsin Terf2 Terf2ip Tesc Tescl Tesmin Tex14 Tex19.1 Tex19.2 Tex264 Tgfa Tgm2 Tgoln1 Themis2 Thnsl1 Thnsl2 Thrsp Thtpa Timm17b Tk2 Tkfc Tle5 Tlr2 Tm2d2
Tm2d3 Tm9sf4 Tmcc2 Tmco4 Tmed3 Tmem101 Tmem106a Tmem130 Tmem135 Tmem14a Tmem179b Tmem191 Tmem203 Tmem213 Tmem217 Tmem219 Tmem222 Tmem229b Tmem242 Tmem268 Tmem35b Tmem64 Tmem68 Tmem9 Tmem9b
Tmsb15l Tmub1 Tmub2 Tmx4 Tnfrsf4 Tnfsfm13 Tnip1 Tns1 Tom1 Tor1a Tor1aip2 Tpk1 Tppp3 Trafd1 Trak2 Trap1 Trappc11 Trappc12 Trappc2l Trappc9 Trex1 Trim68 Triml1 Trmt112 Trp53rkb
Trpc4ap Trps1 Trub1 Tspan1 Tspan9 Tspyl2 Tspyl3 Tstd3 Ttbk2 Ttc38 Ttc39a Ttc4 Ttc9b Tuba3a Tubb2a Tubgcp3 Tubgcp4 Tuft1 Twf2 Txndc16 Txnl4b Tyk2 Tysnd1 Ube2a Ube2d-ps
Ube3b Ubl5 Ubox5 Ubxn11 Ucp2 Ufc1 Ufsp1 Ulk1 Unc119 Upb1 Upk2 Uqcc6 Uqcrb Uqcrc1 Uros Usp11 Usp17la Usp20 Usp3 Usp40 Usp49 Uvrag Vamp5 Vamp8 Vav1
Vax2 Vhl Vil1 Vpreb3 Vps16 Vps25 Vps28 Vps37b Vps39 Vps45 Vps53 Vrk2 Vrk3 Vsig2 Vstm5 Vwa8 Vwf Washc3 Wbp2 Wdr24 Wdr25 Wdr41 Wdr48 Wdr59 Whamm
Wnk2 Wrap53 Wt1 Wwox Xab2 Xpnpep1 Xxylt1 Yipf2 Zap70 Zbtb24 Zbtb3 Zbtb8b Zc3h14 Zc3h6 Zc3h7b Zcwpw1 Zdhhc1 Zdhhc7 Zfp108 Zfp111 Zfp120 Zfp212 Zfp276 Zfp277 Zfp28
Zfp3 Zfp346 Zfp423 Zfp446 Zfp513 Zfp523 Zfp532 Zfp551 Zfp57 Zfp607a Zfp612 Zfp622 Zfp69 Zfp707 Zfp746 Zfp772 Zfp783 Zfp800 Zfp81 Zfp868 Zfp93 Zfp958 Zfyve19 Zfyve27 Zgpat
Zkscan6 Zmat1 Zmat4 Zscan4c Zswim7

Genes that go down (972):
Pdzd4, Rgs2, Stxbp6, Rnf10, Cpq, Gemin8, Otud6b, Cask, Dhrs4, Igf2bp1, Ccl2, Ifitm3, Zfp52, Angptl2, Lzts2, Mrfap1, Rarres1, Eif4g3, Ints13, Bhlhb9, Pdgfrb, Smarcad1, Tamm41, Lmo4, Hmgn5,
Mrpl36, Rbm15b, Itga11, Pabpn1, Phf6, Ddr2, Cd24a, Prrg4, Wnt8a, Dek, Srf, C1qtnf5, Wnt10a, Thbd, Abracl, Fam169a, Zfp687, Aldh1a1, Plxdc2, Hmgb1, Rnf130, Rab7b, Tdrd3, Ppp1r14c, Prelid3b,
Txndc11, Cyp20a1, Pcolce2, Piezo2, Col6a1, Smchd1, Irx1, Tceal8, Phf21b, Bspry, Ttc33, Sass6, Islr, Pkn2, Slc16a1, Smco4, Canx, Gpm6b, Sms, Exosc3, S1pr3, Tmem125, Ank, Ska2, Alyref,
Fnip2, Mboat1, Abcc1, Nudt11, Mapkapk3, Ptbp2, Vcam1, Tsc22d3, Cep170b, Pold3, Foxn2, Pcbp4, Prickle1, Zfp943, Oip5os1, Ap3b2, Hmgn1, Ltbp2, Chd9, Arglu1, Gldc, Fndc3c1, Sumo3, Sh3glb1, Zfp280d,
Zcchc12, Mrpl45, Psmb10, Efemp1, Dis3, Tent5a, Hnrnph2, Chrm1, Mdh2, P3h3, Utp4, Satb1, Eif3l, Med8, Hnrnpf, Dll3, Gmps, Mapk4, Tmem145, Adss, Matn2, Tspan7, Setbp1, Pgrmc2, Foxa2,
Parp8, Map3k15, Klf16, Fbn1, D030029J20Rik, Eif1ad, Uchl4, Gng3, Malt1, Nudt19, Ywhaz, Gsn, Rmnd5a, Rbm39, Khdrbs1, Strbp, Pcdhga9, Map7d3, Ctdsp1, Nt5e, Serpinf1, Ap1ar, Tars1, Ctsl, Lzic,
Matr3, Cnrip1, Sin3a, Prrx1, Lamb1, Plac8, Sox11, Ahdc1, Cd248, Ppwd1, Stmn4, Yes1, Pcdh18, Rbbp4, Naprt, Hdac5, Bccip, Dipk2a, Gar1, Pcnp, Cnksr3, Naa16, Foxj1, Wdr13, Cdr2l,
Antxr2, Pop1, Ankrd13b, Bcas2, Myadm, Hvcn1, Actg2, Mettl16, Gap43, Tmpo, Tox3, Wdr12, Fchsd2, Rsu1, Tm4sf1, Trerf1, Kctd15, Cox20, Ifi204, Antxr1, Rbm14, Slc39a10, Lnx2, Phlda2, Mirg,
Hnrnpa1l2-ps2, Ampd2, Shfl, Ehd2, Hmgxb4, Ccnd1, Rbm45, Dnaja1, Arrb2, Phip, Zfp957, Col16a1, Fas, Aqp1, Sesn3, Fign, Tmem185a, Tnnc2, Ptx3, Nup210, Pals2, Col8a1, Paxip1, Mmp25, Tyms,
Grem1, Iqgap1, Fzd10, Ahr, Mapk8ip1, Fgd2, Hey1, Ltbp1, Magi2, Ptp4a2, Ifi27l2a, Bcat1, Sbk1, Hdgf, Fam20a, Tcf7l1, Tmem176b, Rcc2, Notch1, Cnep1r1, Pdia4, Fbln5, Myo19, Hic2, Kif1c,
B2m, Gm8556, Prpf4b, Lama4, Ifi202b, Rnps1, Plaa, Efnb2, Vapb, Zfp994, Pten, Tmem158, Emp3, Fosl2, Rif1, Bpnt1, Rab34, Zfp609, Exoc5, Polr3g, Thbs2, Sfpq, Cdc73, Bok, Mal2,
Selenop, Idi1, Rab2a, Tasor2, Lefty2, Hnrnpll, Tmem167, Camsap3, Hnrnpm, Eps8, Pgap4, Slc38a2, Fam110d, Dnaja2, Tmem238, Taf15, Dtx4, Top2b, Ptgis, Lhfp, Golt1b, Ttc3, Cecr2, Ddx31, Wls,
Rbfox2, Zfp503, Rgl1, Plat, Nes, Chchd4, Slc25a5, Hnrnpr, Mgp, Hpdl, Cdh1, Nrn1, Tapbp, Ube2e2, Rcbtb1, Tgfb2, Fjx1, Unc45b, Sdad1, Lrrfip1, Ncan, Lrrc17, Serpinh1, Sox4, Ramp2,
Srsf10, Elavl3, Nsg1, Spryd7, Aven, Dnajb4, Slc27a2, L2hgdh, Chst12, Sall2, Plxnb1, Rps6ka6, Ppip5k2, Cdh11, Hnrnpd, Kdm6b, Ddx39a, Ccl7, Ss18, 9130008F23Rik, Foxn3, Armcx4, Top1, Arrb1, Nsmce4a,
Mospd1, Pelo, Gsr, Tigar, Wdr46, Armcx3, Rragb, Birc6, Rnf146, Nans, Bgn, Rhno1, B3gnt5, Cycs, Chd1, Slc29a2, Fam111a, Timp3, Nudt9, Timm21, Auts2, Rnf145, Lrig1, Las1l, Masp1,
Naca, Odc1, Dcn, Plekhg3, Snrpn, Crip2, Helb, Serpina3g, Limd2, Cdc20, Kpnb1, Rbm26, Slit3, Jade2, Gpd2, Gnas, Enpp1, Hnrnpu, Sestd1, Mgst2, Prss23, Dsel, Rrs1, Rin2, Cdk2ap1,
Bzw1, Rprm, Zfp280c, Prkar2b, Has2, Psmd12, Snhg14, Kif2a, Cpeb1, Gm6211, Pus7l, Stmn1, Rsf1, Anapc1, Pnn, Snca, Gypc, Hmg20b, St13, Vps36, Lurap1l, Pou3f1, Tnpo1, Ly6e, Tspan17,
Apln, Hnrnph1, Lrch2, Zfp90, Pkdcc, Cacybp, Pfas, Pou3f3, Plcl2, Slc43a1, Med14, Anp32e, Sfrp2, Timp2, Septin7, Selenok, Dap, Sp5, Crb3, Upf3b, Lgi2, Atp2b1, Chst1, Calm3, Gpx8,
Tle3, Rassf3, Itgb5, Bbc3, Lysmd2, Phgdh, Cdk6, Ugt1a6b, Snx10, Zfp64, Foxred2, Itga8, Jpt2, Cdc42bpa, Cemip, Ptma, Acsl5, Fgf15, Lyar, Epha1, Armcx1, Rtl8b, Mims1, Prelp, Ranbp1,
Tbl1x, Lratd2, Hmgb1-ps7, Arxes2, Igfbp7, Itgb1, Baz1a, Nrsn1, Sgk2, Dppa3, Dhps, Fmr1, Slc46a3, Optn, Trnt1, Cd44, Btbd3, Tmem126a, Rrbp1, Nr2f2, Tsen15, Rab28, Znhit6, Prep, Ppp2r3c,
Pdzrn3, Eif1ax, Thbs3, Nabp2, Panx1, Mmachc, Rap2b, Zfp369, Osmr, Mgrn1, St6gal1, Mrps12, Ivns1abp, Twsg1, Chd7, Vps26a, Plcg2, Nol10, Mex3a, Lpar4, Cebpb, Nnat, Colec12, Srl, Ppp4r2,
Rbmx, Epor, Tcea3, Naa50, Cald1, Zmynd8, Fbxl7, Tead2, Nup153, C1ra, Rgma, Fam32a, Midn, Tmem45a, Stk26, Fam199x, Hunk, Gpr137b, Psme2, Morf4l2, Dusp7, Mak16, Vasn, Lgals3bp, Il1rl1,
Fubp1, Rhobtb3, Hells, Chmp4b, Ap1s3, Ramac, Mogat2, Eif3j1, Zfp219, Erap1, Rragd, Srsf1, Seh1l, Gsto1, Gpc3, Polr2h, Cd109, Eif1a, Fundc1, Dnmt3b, Snurf, Creb1, Slco3a1, Slc16a2, Eef1d,
Uhrf1, Maoa, Tardbp, Mb21d2, Fndc4, Bend3, Cebpd, Kpna4, Stmn3, Lama5, Pum2, Lin28a, Cxcl14, Tmed9, Arpc5, Aopep, Skil, Dhx9, Mllt3, Net1, 9230114K14Rik, Eif2s1, Mrpl16, Fst, Hnrnpk,
Nectin1, Tgtp1, Zfp266, Sdc3, Smim13, Rexo2, Pdxk, Tial1, Txndc17, Axin2, Ppp1cc, Enpp2, Eva1c, Tob1, Rnpc3, Lmnb1, Cavin2, Trim67, Eif2a, Igf2r, Epcam, Gatad1, Wtap, Ptprn, Ly6a,
Ddx25, Dpysl2, Dse, Cfap418, Zfp949, Ppp4r3a, Gm20027, App, Smarca1, Zfp608, Fkbp11, Cyp1b1, Snx27, Fzd1, Ube2e1, L3mbtl3, Mterf1b, Psip1, Hook3, C230098O21Rik, Aldh1a7, Gspt1, Mtfp1, Fgf5, Ccn5,
Ywhag, Slc1a3, Zbtb12, Nudcd1, Oaf, Rassf2, Adamts5, Ro60, Dut, Marcks, Nap1l1, Ankrd27, Fbxo30, Pphln1, Il33, Ipo5, Homer2, Hsd17b11, Dnajc21, Sirpa, Gpr162, Arhgap35, Xpot, Elmo1, Cachd1,
Ppp1r14b, Trnp1, Pappa, Swap70, Il4ra, Serpina3m, Bcl9l, Ep400, Ly6c2, Hsp90b1, Hdac2, Ehmt1, Nmt2, AU020206, Dok1, E2f7, Nr3c1, Deptor, Dnm1l, Nin, Cav1, Adm, Snw1, Slc38a1, Epb41l3,
Hmgb3, Pi4k2b, Exosc7, Cxcl12, Slitrk6, Tcf7, Ilkap, Chst7, Iws1, Taf12, Adgrg1, Kras, Fgf8, Atad1, Clasp2, Ylpm1, Ubqln1, Gmfb, Rhoj, Emp1, Gclc, Rgs16, Penk, Pdap1, Lsr,
Pinx1, Rfxap, Arhgap22, Nop56, Fgf7, Jag1, Kctd12b, Tpbg, Fads3, Ifi211, Lrrc8c, Irs1, Ccdc85a, Cthrc1, Fnd3c2, Rpp14, Ier5l, Hmga1, Orai3, Alpl, Apol9b, Myb, Cnn1, Dusp3, Stag2,
Ywhah, Ccdc25, Dab2ip, Timm8a1, Pyurf, Myo5a, 2410004B18Rik, Tcf20, Fam3c, Zfp948, Ca2, Lypd6b, Lgals1, Adamts15, Pxdc1, Borcs8, Pfdn6, Dtd1, Rbbp7, Thy1, Unc5b, Dctpp1, Twist1, Slc7a3, Spata13,
Adamts1, Ssrp1, Col1a2, Vangl2, Dgka, Tnks2, Boc, Dock11, Setd7, Pla1a, Stk4, Nmral1, Arhgap10, Cspg4, Armcx2, Ptges3, Lox, Siral2, Eif2s3x, Notch2, Tpm4, Pip4p2, Flna, Nefl, Rc3h2,
Tcerg1, Ttyh3, Dusp4, Xpo1, Mapk8ip2, Pdp1, Hmgb2, Bahcc1, Irgm1, Serpine2, Cpe, Setx, Spsb2, Phactr1, Trib2, Gnl3l, Utp25, Ints6, Pim2, Med12, Ece2, Hyou1, Polr1a, Nek7, Aebp1,
Bcl6b, Man1a2, Ppid, Prrx2, Cbx3, Crmp1, Eif4a1, Pls3, Rxylt1, Ids, Nasp, Plxna3, Emb, Esrra, Ca14, Sdc4, Galnt3, Adamts2, Cdca7l, Mycl, Celf4, Myo1d, Inhba, Mxra8, Slc39a8,
Rac3, Tdrd12, Cnih2, Actr2, Dusp2, Nfatc4, Tuba1a, Nucks1, Prr14l, Thbs1, Adgra2, Prrc2c, Ncs1, Cks1b, Amd1, Prps2, Svep1, Mnt, Sbds, Rin1, Sertad4, Ppm1l, Ints8, S100a4, Tfdp1,
Gas6, Ecm1, Cep43, Mcpt8, Sh3bgrl, Ccdc127, Lhpp, Trh, Rapgef5, Myl9, Itpripl1, 1700049L16Rik, Col1a1, Serf2, Rwdd1, Ube3a, Tagln, Nrcam, Hmga2, Ddx3x, Ap3s1, Crebbp, Ube2g1, Adgra3, Palld,
Med15, Atp10d, Eif3e, Mid1ip1, Gigyf2, Slc5a11, Pcsk2, Myl6, Acsl4, Anxa8, Rbp1, Mtdh, Otud4, Samhd1, Dio3, Mup6, Gtf3c6, Rlim, Slc6a9, Rian, Metrnl, BC005537, Tmem47, Aifm1, Rnf214,
Cinp, Lrrc8a, Ppp4r4, Tfap4, Mllt11, Lpar2, Slain2, Casp3, Rab8a, Gpc1, Kmt2d, Pla2g4a, Snai2, Mns1, Zfp207, Larp4, Rai14, Gja1, Xtbd1, Selenok-ps1, Mrc2, Glrx2, Lin28b, Lpar1, Gm5396,
Sec63, Asns, Rbm8a, Tgfbi, Ppfibp1, Dgkh, Gnai1, Etv2, Frem2, Apoo, Set, Hrh1, Tnfrsf1a, Gdap1l1, Zfp317, Tmem200a, Selenoi, Lbh, Zbtb8os, Sinhcaf, Slpi, Rc3h1
